Organism: Mus musculus
Source: Enrichr library RNA-Seq Disease Gene and Drug Signatures from GEO
Set type: genes differentially expressed between conditions of a GEO RNA-seq study
Resource: http://www.ncbi.nlm.nih.gov/geo/

Up-regulated or higher (496):
Abl1 Actg1 Actn1 Actn4 Adam10 Adam9 Adamts1 Add1 Adgra2 Aebp1 Agap1 Ago2 Ahnak Akr1a1 Anapc5 Ank Ank3 Ankrd11 Ankrd17 Anln Antxr2 Anxa1 Anxa2 Anxa5 Aplp2
Apobec3 Apoe Arcn1 Arf3 Arhgef12 Arl4c Arrdc3 Asap1 Ash1l Asph Atl3 Atp13a3 Atp2a2 Atp2b1 Axl Azin1 B4galt1 Baz1b Bbx BC005537 Bcl2l1 Bclaf1 Birc6 Brd2 Btg1
Bub1b Bzw1 C1s1 C3 Cald1 Calm1 Calm2 Calr Calu Canx Capn2 Caprin1 Capza2 Cav1 Cavin1 Cavin2 Cbx3 Cbx5 Cbx6 Ccbe1 Ccl6 Ccnb1 Ccnd1 Cct3 Cct7
Cd164 Cd44 Cdk6 Cdkn1a Celf1 Cenpf Cep170 Chd1 Chd4 Cited2 Ckap5 Clk1 Cltc Clu Cnbp Cnot1 Col18a1 Col3a1 Col4a1 Col4a2 Col5a1 Col6a1 Col6a2 Col6a3 Colec12
Copa Cp Cpe Creb3l2 Csde1 Csnk1a1 Ctdsp2 Ctnna1 Ctnnb1 Ctsb Ctsl Cul7 Cxcl1 Cyb5r3 Nopchap1 Dab2 Dcn Ddb1 Ddx1 Ddx17 Ddx21 Ddx5 Ddx6 Dhrs9 Dhx9
Dmxl1 Dock10 Dpt Dpysl3 Dst Dusp4 Dusp6 Dync1h1 Eeig2 Ehmt2 Eif3a Eif3b Eif4a2 Eif4g1 Eif4g2 Eif4g3 Emp1 Epb41l2 Eps8 Erbin Ergic1 Ero1a Errfi1 Esyt2 F2r
Fam120a Fasn Fbn1 Fgfr1 Fkbp5 Flna Flnb Flnc Flrt2 Fmnl2 Fndc3a Fndc3b Fosl1 Foxo3 Frmd4a Fstl1 Fth1 Ftl1 G2e3 G3bp1 Ghr Gja1 Glg1 Gm12918 Gm28661
Gm29216 Zbed6 Gm42927 Rps27a-ps3 Gnas Gnb1 Golgb1 Got2 Gpnmb Grina Gsn H6pd Hba-a1 Hba-a2 Hbb-bs Hbb-bt Hdlbp Hectd1 Hif1a Hipk1 Hipk2 Hjurp Hk2 Hmga1 Hmga2
Hnrnpa2b1 Hnrnph1 Hnrnpu Hp1bp3 Hsp90aa1 Hsp90ab1 Hsp90b1 Hspa5 Hspa8 Hspd1 Hspg2 Htra1 Idh1 Ifrd1 Igf2bp2 Igf2r Igfbp4 Il33 Il1rl1 Il6st Inf2 Iqgap1 Irf2bp2 Itga6 Itgav
Itgb1 Itm2b Jade2 Jmjd1c Kif20a Kitl Klf6 Kmt2a Kpna2 Kpnb1 Krt8 Lama5 Lamb1 Lamc1 Lamp1 Lamp2 Laptm4a Lars2 Lasp1 Lgals1 Lgmn Lmna Loxl2 Lpgat1 Lpp
Lrig1 Lrp1 Lrrc59 Ltbp1 Ltbp3 Luc7l2 Maged1 Map1b Map4k4 Mapk6 Mat2a Matn2 Mbnl2 Mcl1 Mdc1 Mdm4 Med13l Medag Mga Mlec Mmp12 Mmp14 Mmp19 Mmp3 Morc2a
Mprip Mrc1 Msn mt-Atp6 mt-Co3 mt-Nd5 Mt1 Mt2 Mtpn Mxra8 Mybbp1a Myc Myh4 Myh9 Myo10 Myo5a Myof Nav1 Ncapd2 Ndrg1 Nedd4 Nek7 Neo1 Nfat5 Nfe2l2
Niban1 Niban2 Nid1 Nin Nisch Nmt2 Notch2 Npc2 Ntn1 Nucks1 Nucleolin Nudt4 Nufip2 Nup205 Odc1 Oga P4hb Pabpc1 Pakap Pam Pcbp2 Pdia3 Pdia4 Pdia6 Peak1
Per1 Pgk1 Picalm Pik3r1 Pkd1 Pkm Plec Plod2 Ppfibp1 Prc1 Prkacb Prkar1a Prkg2 Prpf8 Prrc2a Prrc2b Prrc2c Prrx1 Prune2 Psap Ptges Ptgs1 Ptgs2 Ptk7 Ptprs
Pum2 Purb Qki Rab31 Rab7 Rad21 Rangap1 Raph1 Rassf8 Rbfox2 Rbm25 Rbm39 Rbms1 Rbpj Reep3 Rere Rock2 RP24-560O24 Rpn1 Rpn2 Rps12 Rrbp1 Rtn4 S100a11 Scd1
Scd2 Sdc1 Sdc4 Sec31a Selenop Sema3a Serinc1 Serinc3 Serpinb6a Sestd1 Sf3b1 Sf3b3 Sgk1 Sh3pxd2b Sipa1l1 Slc22a23 Slc30a4 Slc38a4 Slc39a14 Smarcc1 Smc3 Smc4 Smtn Snd1 Sned1
Snrnp70 Snx5 Snx9 Son Sox4 Spag9 Spp1 Spry4 Sptan1 Sptbn1 Sqstm1 Srrm2 Srsf11 Srsf5 Ssb Ssr1 Ssr3 Ssrp1 St13 St3gal1 Stat3 Steap2 Stk38 Stt3a Sulf2
Surf4 Synpo Tardbp Tax1bp1 Tcf12 Tcf4 Tead1 Tgfbr3 Thbs1 Thbs2 Timp2 Tln1 Tm9sf3 Tmbim6 Tmed2 Tmem176a Tmem176b Tnpo1 Tnrc6b Tns1 Tnxb Top2a Topbp1 Tpm1 Tpm3
Tpr Tpx2 Trio Trip12 Trpm7 Trps1 Trrap Tsc22d3 Tulp4 Uba1 Ubap2l Ubb Ubc Ube2i Ubr5 Uggt1 Uhrf1 Uhrf2 Usp34 Usp47 Vapa Vars1 Vcan Vcl Vcp
Vegfa Vim Vmp1 Wdr26 Wls Wnk1 Xdh Xpo1 Ybx1 Ywhag Ywhaq Ywhaz Zc3h11a Zc3h7a Zcchc24 Zfand5 Zfp36l2 Zmiz1 Zfp106 Zwint Zyx

Down-regulated or lower (498):
H1f0, Clk2, Rpl24, Rps19, Atp5f1e, Amotl1, Arpc1b, Rapgef3, Npm1, C4b, Uimc1, Cycs, Angpt2, Nop53, Atp5f1b, Gchfr, Tpt1, Rpl37rt, Tubb5, Plxnd1, Rpl17, Lgals3, Cstb, Adgre1, Egfl7,
Adgrl4, Dctpp1, Rpl28, Acaa2, Ssx2ip, Rpl39, Usf2, Rpl21, Mest, Nol7, Srsf2, Rpl36a-ps2, Rpl36a, Park7, H3f3b, mt-Nd1, Chrnb1, Dclk2, B3gnt3, S100a4, Nptx1, Spef1, Ctsc, Gm42674, Itga3, Rpl15,
Cox8a, Rpl3, Nsa2, Rps23, Rps16, Tuba1b, Mcam, Eef1a1, Nrde2, Ywhah, Abtb3, C1qc, Atp5pb, Otud7b, Mmut, Plvap, Rps23-ps1, Rps9, Rpl13, Rps14, Tmem38b, B2m, Rps6ka4, Eef2, Stab1,
Tspoap1, Bnc1, Slc16a3, Itgam, Aif1l, Ifitm3, Col5a3, Tef, Rad23b, Rpl14, Lcp1, Rpl8, Rnf213, Taf15, Sec61b, Sgip1, Rnpepl1, mt-Nd3, Fat1, Fau, Utp20, Rps15a, Cryz, Ndufs2, Esyt1,
Tdg, Siglec1, mt-Cytb, Cox7a2l, Rps7-ps3, Psme2, Plod3, Rpl23, Rpl14-ps1, Vcam1, Pecam1, Rps25-ps1, Phkg1, Rps2, Galc, Pfkl, Gm15515, Rps17, Nap1l1, Sft2d2, Mpeg1, Pabpc4, Trmt1, Galnt7, Arhgdia,
Colgalt1, Rps3, Ablim1, Rpl18a, Mthfd1l, Aldh18a1, Bst2, C1qa, Apc2, Aldoa, Gpi1, Slc6a9, Nop10, Tpt1-ps3, Hspe1, Txnip, Acat1, Uqcc2, Pltp, Cenpb, Lgi2, Polr1d, Uba52, P2rx7, Txn1,
GM20678, Slc13a3, Ghitm, Ptpn21, Cnpy4, Eif5a, Rpl10, Arrb2, Rps20, Gpx4, Marco, Gatm, Eif2a, Pbxip1, Rpl13a, Kremen1, Rpl10a, Apln, Orai2, Rab3gap1, H2-D1, Rab6b, Sparc, Selenon, Gm8355,
Cbr2, Ednrb, Rpl27a, Eif2b5, Rps24, Psat1, Lama4, Rpl28-ps1, Igfbp3, Gnpat, Noct, Tuba4a, Nme2, App, Maz, Rpl37, Pa2g4, Rpl38, Gm15500, Pip5k1c, Nrp2, Fgf11, Papss1, Cox7c, Rps10,
Fah, Rpl34, Kras, Adprh, Trim47, Cd109, Sdc3, H2-T23, Eif3f, Gm5148, Spen, mt-Nd4l, Cldn5, Cox6a1, Tmem63a, Rpl36al, Bcas2, H2bc21, Rpl31, Adgrf5, Ppp1r14b, Lamtor2, Mettl1, Adamts7, Cybb,
Rpl18, Tubb3, Rpl35a, Pgbd5, Mgst3, Ppia, Ap1s1, Ctla2a, Trim65, Arsa, Nbeal2, Ide, Mthfd2, Chpt1, Sigirr, Gyg1, Rpl11, Gar1, Rpl29, C1qb, Rpl22, Tor1aip1, Rpl27, mt-Nd2, Slc38a6,
Jund, Rpl7a, Itgb3, Churc1, Csf1r, Galk1, Pfn1, Rps8, Rpl7, Eif4a1, Psme1, Rplp1, Mif, Trim56, Btbd2, Lyz1, Gm28439, Myl6, Rps29, Dusp9, Cdk4, Fkbp3, Rps6, Gm28438, Ctss,
Mbd3, Rps7, Lyve1, Lyz2, Camk1, Rps3a1, Cyth4, Rpl35rt, Rad23a, Slc7a5, Mllt6, Rpl23a-ps3, Rpl23a, S100a6, Il18rap, Gm9800, Nanp, Ttc7, Dtx3, Efna1, Igfbp7, Rnf220, Cnn2, Abca3, Acp2, Arhgap45,
Eif3i, Rps18, AW822252, Dip2a, Hmox1, Gabpb2, Rpl9, Erh, Mfsd1, Kit, Rpl36, Hint1, Gm10036, Scamp3, Rpl5, Syt13, Rpl37a, Fbxl16, Elovl1, Nexn, Rap1gap, Fcna, Arhgdib, Cd93, Asns,
Rpl26, Plcb3, Vegfb, Use1, Rps15, Ifi30, Rpl12, Marveld1, Ttc21b, Echdc1, Fxyd5, Mid1, Serbp1, Rpsa, Lig3, Hnrnpa1, Slc6a15, Rpl39-ps1, Hgsnat, Drap1, RP23-325D10, Rps28, Jpt2, Gm9794, Mapk12,
Slc25a3, Itga7, Eif4e3, Abca2, Atp5mc2, Mogs, Ccni, Ltbp4, Igsf8, Dbndd2, Tmsb4x, Cdk2ap2, Eef1b2, Plekhj1, Itgb2, Gsr, Ptges3, Gnb4, Acy1, Rplp2, Itfg1, Mdn1, Iars2, Htra2, Tagln2,
Rps11, Afmid, Lrrc8b, Copg2, Chd3, Cln8, Rps12-ps3, Stard4, Rpl19, Uap1l1, Anp32a, Pde2a, Pear1, Fscn1, Sdhb, Tapbp, Rpl32, Madd, Rpl35, Loxl4, Slc9a5, Rps21, Rpl41, Mvb12a, Zhx2,
Dna2, Erp29, Sh3bgrl3, Ano8, Sparcl1, Meaf6, Slc39a1, Hspa1b, Tmpo, Gm15427, Chml, Set, Rpl27-ps3, Ppid, Sirpa, Rack1, Anp32b, Mpnd, Rplp0, Fhl3, Stox2, Rps27a, Elovl6, Rps4x, Stat6,
Msr1, Abca7, Rin1, Rgs5, C5ar1, Kctd12, Rps5, Snrpg, Tgfb3, Gpd2, Usp43, Cd209c, Actl6a, Ran, Ufc1, Shmt2, Pkn3, L1cam, F13a1, Med21, Cd36, Slc1a5, Gemin4, Prss23, Nid2,
Inhbb, Sppl2a, Trim24, Naca, Nabp2, Rpl6, Gusb, Klf2, Rpl4, Adamtsl5, H2-K1, Chtop, Rps27, Pdgfb, Ajuba, Rps13, Tbata, S1pr1, Ccn1, Rps26, Sfxn3, Rps25, Cdh5, Galnt1, Acap1,
Gclm, Slc39a10, Anxa4, Nphs1, Atg9b, Rps16-ps2, Syne2, Tjp2, Snrpe, mt-Co2, Npffr1, Pitpnm1, Marcks, Cep83, Actb, Unc5b, Snrpf, mt-Nd4, Hspb1, Rpl30, Erap1

Gene set: Cyclophosphamide LLC tumors in C57BL-6 mice GSE71491
Study: GSE71491
